# Oxdative-Stress Induced Senescence Astrocytes GSE58910 1

Organism: Homo sapiens
Source: Enrichr library RNAseq Automatic GEO Signatures Human
Set type: genes differentially expressed between conditions of a GEO RNA-seq study

Up-regulated or higher (249):
SMURF2, MMP2, APBB2, SPOCD1, NBL1, PLXNA1, CH507-42P11.8, NETO1, TPBG, SLC9A7, FN1, CALD1, PCSK5, MOGS, TPST2, TXNIP, KDELR3, EPDR1, MELTF, DUSP6, FILIP1L, SHROOM2, PPIC, TAGLN, SEMA7A,
CNIH3, ODAPH, SH3BP5L, HLA-C, ROS1, GLS, PIP5K1C, BMP1, TNS1, ANKRD13A, NFASC, NALCN, PYGL, B4GALT1, TNFRSF21, RGMB, TPM2, HLA-B, JCAD, ARSJ, VAMP1, SLC16A3, PRR5L, CCN1, TPM1,
COL8A1, EGR1, FHL2, RGS16, TET3, MARCHF4, BACE2, TUBB6, ADAMTSL1, MMP14, AMZ1, LIMS2, DNAJB4, NABP1, TENM3, CLSTN2, DUSP1, ATP2B4, CLMP, CXCL12, DSP, EDIL3, TUBB2A, GABBR2, SERINC2,
SMIM3, SDC1, SPTLC2, CCDC9B, SLC39A14, IGFBP3, CXCL8, EPHX1, RGS4, MXRA7, ACTG2, EMB, NT5E, PDCD1LG2, GJB2, TENM2, KRT17, TIMP3, CCN2, SPTBN5, LYPD6B, ACTN1, PDGFC, MFAP5, PLAUR,
FOXD1, PRSS23, ADAMTS14, IGFBP5, DAP, GATA3, ENTPD7, ERMN, GSN, TGFBR2, HBEGF, BPGM, CSRP1, THBS1, ATP13A2, HOXB5, PCSK7, GOPC, IL11, COL5A1, TRIM16, ADGRA2, MOK, POPDC1, MAP1A,
PLOD2, STK17B, LBH, CALU, CDKN1A, ADAM12, SFRP4, ANGPT1, CERCAM, ERRFI1, CEMIP2, DCBLD2, TIPARP, KCTD4, MYL9, RECK, HSPA12A, ANKRD1, FLG, L1CAM, TMEFF2, TRAK2, DSG2, PLXNA3, FGF5,
LOX, FSTL3, P4HA2, LOXL2, ADAMTSL4, HOXB3, MMP24, HHAT, TMEM178A, SLC20A1, MICA, HAPLN1, TSPAN13, TUBA4A, CALCRL, COL4A2, MICAL2, COL1A2, ELL2, C6orf15, PALM2AKAP2, ATP10A, RFLNA, DIRAS3, HOXB6,
EPPK1, TSC22D3, MYO1C, AMIGO2, MCAM, IRX3, TUFT1, ALDH1L2, PHLDB2, FLNC, ADAMTS6, DCBLD1, UCHL1, PLCB4, KCNH1, INF2, COPZ2, SPARC, HOXB2, SEMA3C, CNTN1, DPYSL3, ZNF365, SLC7A5, WNT5A,
WNK4, FSTL1, MFGE8, LRRC17, PDGFA, GASK1B, COL4A1, CLIC4, CAVIN2, MME, ACTA2, CELSR1, ADAM19, PTK7, ACTC1, IFI6, LAMC2, CD274, GFPT2, SERPINE1, COL7A1, IGF1R, VEGFC, PTHLH, GAS6,
TMEM200A, TEX2, POPDC3, PICALM, SH3PXD2A, ICAM1, TNFSF4, OSTC, TNFSF10, HSPG2, EDN1, CCND1, CEP170B, SRPX2, NTM, PLEC, WNT5B, CHRNA1, ITPR3, PCDH19, FADS3, FRMD6, EHD4, TNNC1

Down-regulated or lower (250):
A2M, ACAN, ADAMTS16, ADAMTS2, ADD2, ADGRG1, AIF1L, ALDH1A3, AMOT, ANGPT2, ANK1, ANPEP, APC2, ARL6IP1, ARNT2, ASPM, ASTN1, ATP1A2, ATP1B2, BAALC, BIRC5, BMP2, BUB1, BUB1B, C1orf226,
C1QL1, C1R, CA12, CA2, CABLES1, CACNG4, CCNA2, CCNB1, CCNB2, CD74, CDC20, CDH13, CDH6, CDON, CELSR2, CEMIP, CENPE, CENPF, CEP55, CFI, CHI3L1, CHL1, CHRDL1, CIT, CLDN11,
CNR1, CNTNAP2, COL16A1, COL26A1, COL3A1, COL9A2, COL9A3, COLGALT2, CPXM1, CRISPLD2, CTNND2, CXCL14, DAB1, DACH1, DCLK1, DEPDC1, DHFR, DHRS3, DLK1, DPYSL2, DPYSL5, DRAXIN, EDNRB, ELN, EPCIP,
FABP7, FADS2, FAM184B, FAM20C, FBLN2, FHL1, FLT1, FOXM1, FXYD6, FZD3, GAREM2, GAS7, GATM, GFAP, GNPDA1, GPM6A, GPM6B, GPRC5B, GRIA1, GRIK3, GTSE1, HAS3, HEPH, HHIP, HLA-DPA1,
HLA-DRA, HLA-DRB1, HLA-DRB5, HMGB1, HMGB2, HMGB3, HOPX, HS6ST1, ID2, ID4, IRAG1, ITGA1, ITGB4, ITGB8, KAZN, KCNK2, KDR, KIAA1755, KIF11, KIF14, KIF1A, KIF20A, KIF2C, KIF4A, KIF5C,
KIFC1, KLHDC8A, KNL1, LAMA1, LAMA2, LAMA4, LMNB1, LRATD1, LRP4, LRRC32, LRRC4B, LRRN1, LTBP3, MAF, MAN1C1, MAP2, MCM4, MCM7, MDFI, MDK, MEGF11, MEGF6, MIR9-1HG, MKI67, MLC1,
MMP15, MSI1, NAV2, NCAN, NCAPD2, NCAPH, NEO1, NFIB, NFIX, NIBAN1, NID2, NLGN1, NLGN3, NPAS3, NR2E1, NR2F2, NTRK2, NUP210, NUSAP1, OLFM2, OLFML2B, P3H2, PAX6, PBX1, PCDHGC3,
PDGFRA, PI15, PIPOX, PLCE1, PLCH1, PLK1, PLPP3, PLXNA4, PODXL, PRC1, PREX1, PREX2, PROM1, PRR11, PSIP1, PSRC1, PTN, PTPRJ, PTPRZ1, RAB3IP, RASSF2, RCAN2, RFFL, RHOB, RHPN2,
RPE65, RTN1, SACK1D, SCD, SCUBE1, SCUBE3, SEMA6A, SEPTIN3, SERPINA3, SFRP1, SFRP2, SLC1A2, SLC1A3, SLC22A23, SLC25A18, SLC35F1, SLIT2, SNN, SORL1, SOX2, SOX21, SPAG5, SPATA13, SPOCK2, SPP1,
SPRY1, SRGAP3, STK32A, STMN1, SYNJ2, SYTL5, TACC3, TFAP2C, TFPI2, TLE1, TMEM170B, TMPO, TMT1A, TMTC1, TOP2A, TPX2, TTYH1, TUBB2B, UHRF1, WNT2B, WSCD1, ZIC1, ZNF395, ZNF423, ZNF436

Study: GSE58910
